CPC006 AGS 6H-mln2238-10.0
Homo sapiens, Enrichr library LINCS L1000 Chem Pert

Set type: genes differentially expressed after treatment with a drug or compound
Resource: https://clue.io/

Up-regulated or higher (107):
- AASS (aminoadipate-semialdehyde synthase)
- ADH5 (alcohol dehydrogenase 5 (class III), chi polypeptide)
- AKAP13 (A-kinase anchoring protein 13)
- ALOX5AP (arachidonate 5-lipoxygenase activating protein)
- ANKRA2 (ankyrin repeat family A member 2)
- ANXA2P2 (annexin A2 pseudogene 2)
- APEH (acylaminoacyl-peptide hydrolase)
- ARSD (arylsulfatase D)
- ASPN (asporin)
- ASRGL1 (asparaginase and isoaspartyl peptidase 1)
- AURKA (aurora kinase A)
- BTBD7 (BTB domain containing 7)
- C11ORF48
- C2CD5 (C2 calcium dependent domain containing 5)
- CCL2 (C-C motif chemokine ligand 2)
- CCL25 (C-C motif chemokine ligand 25)
- CDC14B (cell division cycle 14B)
- CDHR1 (cadherin related family member 1)
- CHRNA9 (cholinergic receptor nicotinic alpha 9 subunit)
- COQ8A (coenzyme Q8A)
- CYP2A7 (cytochrome P450 family 2 subfamily A member 7)
- DICER1 (dicer 1, ribonuclease III)
- DNAJB4 (DnaJ heat shock protein family (Hsp40) member B4)
- DPAGT1 (dolichyl-phosphate N-acetylglucosaminephosphotransferase 1)
- EDEM1 (ER degradation enhancing alpha-mannosidase like protein 1)
- EPOR (erythropoietin receptor)
- EPS8 (EGFR pathway substrate 8, signaling adaptor)
- ERG (ETS transcription factor ERG)
- ERLIN1 (ER lipid raft associated 1)
- FAM234B (family with sequence similarity 234 member B)
- FBXO9 (F-box protein 9)
- GABRB3 (gamma-aminobutyric acid type A receptor subunit beta3)
- GFUS (GDP-L-fucose synthase)
- GPAA1 (glycosylphosphatidylinositol anchor attachment 1)
- GRID2 (glutamate ionotropic receptor delta type subunit 2)
- HES1 (hes family bHLH transcription factor 1)
- HLA-C (major histocompatibility complex, class I, C)
- HNF4G (hepatocyte nuclear factor 4 gamma)
- HOMER2 (homer scaffold protein 2)
- HSP90B1 (heat shock protein 90 beta family member 1)
- HSPH1 (heat shock protein family H (Hsp110) member 1)
- IFNA2 (interferon alpha 2)
- IGFBP1 (insulin like growth factor binding protein 1)
- IL13RA1 (interleukin 13 receptor subunit alpha 1)
- INO80B (INO80 complex subunit B)
- ITGB3 (integrin subunit beta 3)
- ITGB5 (integrin subunit beta 5)
- ITGB6 (integrin subunit beta 6)
- JPT2 (Jupiter microtubule associated homolog 2)
- KCNK5 (potassium two pore domain channel subfamily K member 5)
- KDM4A (lysine demethylase 4A)
- KLK8 (kallikrein related peptidase 8)
- KNL1 (kinetochore scaffold 1)
- LILRA5 (leukocyte immunoglobulin like receptor A5)
- LOXL1 (lysyl oxidase like 1)
- MAP4K5 (mitogen-activated protein kinase kinase kinase kinase 5)
- MBNL1 (muscleblind like splicing regulator 1)
- MEAK7 (MTOR associated protein MEAK7)
- MELK (maternal embryonic leucine zipper kinase)
- MIS18A (MIS18 kinetochore protein A)
- MMP1 (matrix metallopeptidase 1)
- MVB12B (multivesicular body subunit 12B)
- MYO1F (myosin IF)
- NOP16 (NOP16 nucleolar protein)
- NPBWR2 (neuropeptides B and W receptor 2)
- NPRL2 (NPR2 like, GATOR1 complex subunit)
- NPY (neuropeptide Y)
- NR2F6 (nuclear receptor subfamily 2 group F member 6)
- NREP (neuronal regeneration related protein)
- NTRK2 (neurotrophic receptor tyrosine kinase 2)
- OTOF (otoferlin)
- PCDH7 (protocadherin 7)
- PHGDH (phosphoglycerate dehydrogenase)
- PKP3 (plakophilin 3)
- PMP22 (peripheral myelin protein 22)
- PMPCA (peptidase, mitochondrial processing subunit alpha)
- PNLIPRP2 (pancreatic lipase related protein 2 (gene/pseudogene))
- PNOC (prepronociceptin)
- PPARG (peroxisome proliferator activated receptor gamma)
- PPP1R9A (protein phosphatase 1 regulatory subunit 9A)
- PPP2R5D (protein phosphatase 2 regulatory subunit B'delta)
- PRY (PTPN13 like Y-linked)
- PTGES (prostaglandin E synthase)
- PTK2B (protein tyrosine kinase 2 beta)
- PTMA (prothymosin alpha)
- RAD50 (RAD50 double strand break repair protein)
- RARB (retinoic acid receptor beta)
- REX1BD (required for excision 1-B domain containing)
- SEC23A (SEC23 homolog A, COPII component)
- SLC19A4P (solute carrier family 19 member 4, pseudogene)
- SLC27A3 (solute carrier family 27 member 3)
- SPACA9 (sperm acrosome associated 9)
- SPR (sepiapterin reductase)
- ST3GAL6 (ST3 beta-galactoside alpha-2,3-sialyltransferase 6)
- SYNGR3 (synaptogyrin 3)
- TBC1D1 (TBC1 domain family member 1)
- TJAP1 (tight junction associated protein 1)
- TLL2 (tolloid like 2)
- TM9SF1 (transmembrane 9 superfamily member 1)
- UBE3B (ubiquitin protein ligase E3B)
- VWA7 (von Willebrand factor A domain containing 7)
- WASHC3 (WASH complex subunit 3)
- ZNF132 (zinc finger protein 132)
- ZNF16 (zinc finger protein 16)
- ZNF586 (zinc finger protein 586)
- ZNF783 (zinc finger protein 783)
- ZNHIT6 (zinc finger HIT-type containing 6)

Down-regulated or lower (86):
- GNA15 (G protein subunit alpha 15)
- ECEL1 (endothelin converting enzyme like 1)
- PRB1 (proline rich protein BstNI subfamily 1)
- BMP7 (bone morphogenetic protein 7)
- RPL18 (ribosomal protein L18)
- ITCH (itchy E3 ubiquitin protein ligase)
- EGFR (epidermal growth factor receptor)
- KNOP1 (lysine rich nucleolar protein 1)
- DNAJC4 (DnaJ heat shock protein family (Hsp40) member C4)
- TNFRSF4 (TNF receptor superfamily member 4)
- ELAC2 (elaC ribonuclease Z 2)
- CA4 (carbonic anhydrase 4)
- HGF (hepatocyte growth factor)
- DPY19L2P2 (DPY19L2 pseudogene 2)
- COPE (coat protein complex I subunit epsilon)
- GP2 (glycoprotein 2)
- ANK1 (ankyrin 1)
- HCN2 (hyperpolarization activated cyclic nucleotide gated potassium and sodium channel 2)
- EHMT1 (euchromatic histone lysine methyltransferase 1)
- PCM1 (pericentriolar material 1)
- CD47 (CD47 molecule)
- ABCA5 (ATP binding cassette subfamily A member 5)
- CFAP68 (cilia and flagella associated protein 68)
- AURKA (aurora kinase A)
- DNAH17 (dynein axonemal heavy chain 17)
- GNAI2 (G protein subunit alpha i2)
- SLITRK2 (SLIT and NTRK like family member 2)
- FDFT1 (farnesyl-diphosphate farnesyltransferase 1)
- CYP1A1 (cytochrome P450 family 1 subfamily A member 1)
- HLA-DMA (major histocompatibility complex, class II, DM alpha)
- FAM120A (family with sequence similarity 120 member A)
- RGS5 (regulator of G protein signaling 5)
- MTFR1 (mitochondrial fission regulator 1)
- HLA-DRA (major histocompatibility complex, class II, DR alpha)
- KDSR (3-ketodihydrosphingosine reductase)
- DNPH1 (2'-deoxynucleoside 5'-phosphate N-hydrolase 1)
- DUSP22 (dual specificity phosphatase 22)
- CLEC1B (C-type lectin domain family 1 member B)
- FAM163A (family with sequence similarity 163 member A)
- WNT7A (Wnt family member 7A)
- COPB2 (coat protein complex I subunit beta 2)
- DAXX (death domain associated protein)
- SHC1 (SHC adaptor protein 1)
- EDA2R (ectodysplasin A2 receptor)
- CD300A (CD300a molecule)
- ABCF3 (ATP binding cassette subfamily F member 3)
- FH (fumarate hydratase)
- LHX2 (LIM homeobox 2)
- HLF (HLF transcription factor, PAR bZIP family member)
- ABCC3 (ATP binding cassette subfamily C member 3)
- BMP2K (BMP2 inducible kinase)
- ASB1 (ankyrin repeat and SOCS box containing 1)
- FFAR2 (free fatty acid receptor 2)
- CALU (calumenin)
- CACNA1C (calcium voltage-gated channel subunit alpha1 C)
- STAT5B (signal transducer and activator of transcription 5B)
- CCDC170 (coiled-coil domain containing 170)
- FBXO11 (F-box protein 11)
- CACNB1 (calcium voltage-gated channel auxiliary subunit beta 1)
- OXCT1 (3-oxoacid CoA-transferase 1)
- ETV6 (ETS variant transcription factor 6)
- BHLHE41 (basic helix-loop-helix family member e41)
- CHL1 (cell adhesion molecule L1 like)
- ADO (2-aminoethanethiol dioxygenase)
- POP4 (POP4 ribonuclease P/MRP subunit)
- GMDS (GDP-mannose 4,6-dehydratase)
- MYL9 (myosin light chain 9)
- CUL4B (cullin 4B)
- WSB2 (WD repeat and SOCS box containing 2)
- DCAF6 (DDB1 and CUL4 associated factor 6)
- CXCR6 (C-X-C motif chemokine receptor 6)
- CASP3 (caspase 3)
- ABCA6 (ATP binding cassette subfamily A member 6)
- EEA1 (early endosome antigen 1)
- GABRE (gamma-aminobutyric acid type A receptor subunit epsilon)
- FRMPD1 (FERM and PDZ domain containing 1)
- P4HA2 (prolyl 4-hydroxylase subunit alpha 2)
- LINC01565 (long independently transcribed non-coding RNA 1565)
- LSR (lipolysis stimulated lipoprotein receptor)
- CDK10 (cyclin dependent kinase 10)
- CCL5 (C-C motif chemokine ligand 5)
- SMNDC1 (survival motor neuron domain containing 1)
- CTAG2 (cancer/testis antigen 2)
- DPT (dermatopontin)
- PIK3R4 (phosphoinositide-3-kinase regulatory subunit 4)
- NR5A2 (nuclear receptor subfamily 5 group A member 2)
